Organism: Homo sapiens
Source: Enrichr library RNAseq Automatic GEO Signatures Human
Set type: genes differentially expressed between conditions of a GEO RNA-seq study

Up-regulated or higher (250):
AADACL4, AC005682.6, AC006116.20, AC026369.1, AC104389.1, AC104389.2, AC111200.2, ACYP1, ADAP1, AIF1, AP000769.1, AP3B2, ARL3, ARMH4, ATP5F1E, ATP5MC1, ATP5MF, ATP5MG, ATP5MJ, ATP5MK, ATP5PD, ATP5PF, B3GALT1, BCAR3, BDH1,
BFSP1, BMX, BRK1, C1DP1, C5orf58, C6orf52, CALR4P, CAPNS2, CASP14, CCL2, CCNI2, CD3D, CD3G, CD70, CELA1, CELF5, CENPW, CETN3, CETN4P, CFAP210, CHCHD7, CHMP4A, CHURC1, CKS1B, CKS2,
CLMP, CNIH4, COMMD6, COQ3, COX16, COX6C, COX7A2, COX7B, COX7C, COXFA4, CPT1C, CRIPT, CRYAB, CRYBA4, CTD-2061E19.1, CTD-3035D6.1, CXCL14, CXorf65, CYCS, CYP4F12, DAD1, DBI, DSCR4, DSCR8, DYNLL2,
DYNLT1, ELOC, ENC1, ENPP7P1, ERH, FAAHP1, FER1L4, GAGE1, GAR1, GLRX, GMFG, GSDMB, GTF2H5, H2BC18, H2BC8, HNMT, HNRNPH3, HSPE1, IFT25, KBTBD3, KCNJ14, KGD4, KRT10, KRT10-AS1, LGI1,
LLNLF-176F2.1, LPAR6, LRRC75A, LSM3, LSM5, LSM6, LSM8, MAGOH, MCEMP1, MCTS1, METTL23, MGST2, MICOS10, MICOS10-NBL1, MLLT10P1, MRPL13, MRPL22, MRPL33, MRPL47, MRPS17, MRPS17P1, MRPS21, MRPS33, MS4A15, MS4A6A,
MSR1, MT-ND3, MT-ND5, MT-ND6, MTND1P23, MTND2P28, MYORG, NDUFA1, NDUFA12, NDUFB1, NDUFB3, NDUFS4, NDUFS5, NIT2, NOP10, NR5A2, OOSP1, OR4G3P, ORMDL2, OSTCP1, PAGE5, PIN4, PKD2L2, POLR2CP1, POMP,
PPBP, PPP1R1C, PRDX1, PRR5L, PSMA2, PTTG1, RBIS, RBX1, RFESD, RGMA, RGS5, RNF181, RP11-113C12.4, RP11-195F19.5, RP11-298I3.5, RP11-58A11.2, RP13-16H11.9, RP5-1061H20.3, RP5-837M10.1, RPA3, RPL11, RPL14, RPL14P1, RPL17, RPL21,
RPL22, RPL22L1, RPL23, RPL23AP21, RPL23AP25, RPL23AP37, RPL23AP42, RPL24, RPL30, RPL31, RPL32, RPL34, RPL35A, RPL36A, RPL36AL, RPL37A, RPL38, RPL39, RPS10, RPS13, RPS15A, RPS18, RPS23, RPS24, RPS25,
RPS27, RPS27A, RPS27L, RPS29, RPS3, RPS4X, RPS6P20, RPSAP39, S100A11, S100A4, SAMD5, SEM1, SLC66A1LP, SLIRP, SMIM26, SMIM7, SNRPD1, SNRPD3, SNRPE, SNRPF, SNRPG, SNX18P4, SPINK4, SS18L2, SSBP1,
STAC3, STEAP4, SUMO1P1, TCEAL7, TMEM247, TMEM258, TMSB15A, TMSB4X, TOMM6, TPRKB, TRBV30, TRIM67, TSLIG1, TSLIG3A, UBE2E1, UQCRB, UQCRH, UTS2B, VCF2, XAGE1B, ZNF321P, ZNF480, ZNF709, ZNF726, ZSCAN16

Down-regulated or lower (250):
AC003006.7 AC005943.2 AC010900.2 AC096949.1 AC243587.1 AC254944.1 ADIPOR1 AKAP12 AL031664.1 AL109923.1 ALDH1A2 ALYREF AMACR AMFR ANKRD11 ANKRD27 AP000275.65 AP003419.11 AP2A2 APBB2 APLP2 ASPHD2 ATP11A ATRN BBS2
BCOR BID BRD1 CAMSAP1 CBX4 CDRT4 CDYL CFAP95 CH17-39B16.5 CH17-472G23.4 CHAF1A CHCHD3 CHURC1-FNTB CLEC16A CMPK2 COL14A1 COL6A4P1 CPZ CREBBP CTD-2192J16.24 CTD-3138B18.4 CYFIP1 DAPK1 DAZAP1 DCLRE1B
DDX19B DDX42 DDX5 DENND5A DHRSX DNAJB11 DNMT1 DTNB DYNC1H1 EIF2B2 EIF2D ELAVL1 ENOSF1 EP300 FAM120A FAM185BP FAM220A FIBP FN1 FUCA1 GALNT11 GORASP2 GPAT3 GPX4 GRIP1
GSR GUCY2C GUSB H2AC13 H2BC21 HAUS4 HECW2 HERC2P2 HERC2P3 HJURP HMGN1P18 HMGN2P5 HNRNPUL2-BSCL2 HS3ST3A1 HTATSF1P2 IDH2 IGF2BP2 IKZF1 IL12RB2 IL15RA IL1R1 INPP5A INSR ISCA1P1 KAT14
KBTBD11-OT1 KIAA0319L KLF11 KLHL3 KLK13 LAMB1 LPIN2 LTBP1 LYN MACROH2A1 MAEA MAPKAP1 MARCHF3 MBTPS1 MEX3B MOCOS MPP1 MTCL1 MTHFD1L MYC MYH3 MYLIP MYO5B NCOA6 NFYC
OR51B4 OR51K1P OR8G5 P3H1 PABPC4 PCBP2 PCSK6 PDIA5 PEDS1-UBE2V1 PEG10 PEPD PHF12 PHKA2 PHLPP1 PIGT PITRM1 PKP4 PLAGL1 PLBD2 PLEKHH1 POGK PPFIA1 PPM1G PRKCB PRPF8
PRR16 PTDSS1 PTDSS2 PTPDC1 PTPRA R3HDM2 RAC1P2 RAF1 RALGAPA2 RAMACL RCL1 RGS19 RHOXF2B RNF144A RNF19B RNPEP RP11-1319K7.1 RP11-195E2.2 RP11-343C2.9 RP11-423H2.1 RP11-449H3.3 RP11-512M8.5 RP11-554D14.4 RP11-613M10.8 RP11-73M18.2
RP13-582O9.6 RPA1 RPL13P RPL32P29 RPN1 RPS10-NUDT3 RUVBL1 SEC24D SEL1L3 SEPTIN6 SFSWAP SIMC1 SLC22A23 SLC71A2 SMAP2 SMARCC2 SMC1A SMG1P4 SNX9 SORCS1 SORD SPRED2 SRP9P1 SSMEM1 STK24
SUMO3 SUN1 SYNJ2 SYT10 TATDN2P2 TBC1D14 TCEA1P2 TF TFDP1 TICRR TMEM39A TNFAIP1 TNFAIP3 TPM3 TPST1 TRAP1 TRAPPC10 TRPC4AP TRRAP TTC17 TTLL1 TUBB1 TUBGCP3 TXNDC11 TXNDC5
UBAC1 UBBP4 UBE3C UBE4B ULBP2 UPK3BL1 VANGL1 VPS26B WIPI1 WIPI2 WRNIP1 YBX1 YBX1P1 YBX3 YIF1A YY1AP1 ZFAND3 ZFP64 ZNF236 ZNF275 ZNF317 ZNF318 ZNF839 ZNF862 ZXDC

Gene list: Coordinate Chaperone Hnrnpa1 Ddx5 GSE115442 1
Study: GSE115442
